# CPC014 MCF7 6H-ei-263-10.0

Organism: Homo sapiens
Source: Enrichr library LINCS L1000 Chem Pert
Set type: genes differentially expressed after treatment with a drug or compound
Resource: https://clue.io/

Up-regulated or higher (139):
ABLIM1, ADCYAP1, ADH5, ADO, AMDHD2, ANKRD10, ANXA11, APC, APEH, APOB, APOO, AQP1, ARF3, ARG2, ARHGAP35, ARID5B, ART1, ATXN10, BAG4, BAP1, BLOC1S1, BTN2A2, C1orf116, CA4, CACNG4,
CACNG5, CALM1, CARMIL1, CCND2, CDC20, CDC40, CENPF, CGGBP1, CHRNG, CHST2, COL2A1, COPZ2, CRB1, CREB1, CYB561, CYB5A, CYLD, CYP39A1, CYP4A11, DCUN1D4, DDX3X, DHRS7, DHX40, DLG5, DNAAF2,
DR1, DSTN, DYSF, EDNRB, EGFR, EHD2, ELAC2, EPB41L2, EPHA3, ERAP1, FAIM, FAM174C, FASTKD2, FGA, FGF5, FGF6, FGFBP1, FLAD1, FMO2, FOXC2, FOXP3, FRY, FUBP3, FUT6, FZD8,
GABRA4, GALNS, GAR1, GCFC2, GIN1, GLP2R, GLRA3, GPR107, GREM2, GRIN2A, GSDMB, GTF2E2, H2BC21, H2BC4, H3C8, HDAC6, HERC6, HESX1, HINT1, HLA-C, HNF4G, HOMER2, HSF1, HTRA2, IFNA2,
IPO13, JPT2, KCNK1, KLHDC8A, KLHL21, LAMB1, LAP3, NCOA3, NUP93, OSGIN1, PGM5, PNP, PRG4, PRKAR1A, PRKAR1B, PSMA7, PSMB1, PTPRF, PWP1, RAB3GAP2, RAD50, RAD9A, RAMP2, RASL12, REG1CP,
SLC35A1, SPAG7, SPR, SYK, TAF1A, TCF3, TCTN3, TLCD3A, TOR1AIP1, TRIM13, WASHC4, XBP1, XPNPEP1, XPO7

Down-regulated or lower (105):
- ABI2 (abl interactor 2)
- ACAA1 (acetyl-CoA acyltransferase 1)
- ADD3 (adducin 3)
- AGGF1 (angiogenic factor with G-patch and FHA domains 1)
- AGK (acylglycerol kinase)
- AKAP13 (A-kinase anchoring protein 13)
- AKAP17A (A-kinase anchoring protein 17A)
- ALDH8A1 (aldehyde dehydrogenase 8 family member A1)
- ALDH9A1 (aldehyde dehydrogenase 9 family member A1)
- ALDOA (aldolase, fructose-bisphosphate A)
- ALPK1 (alpha kinase 1)
- AOAH (acyloxyacyl hydrolase)
- ASS1 (argininosuccinate synthase 1)
- ATP2A3 (ATPase sarcoplasmic/endoplasmic reticulum Ca2+ transporting 3)
- ATP6V0A1 (ATPase H+ transporting V0 subunit a1)
- BABAM2 (BRISC and BRCA1 A complex member 2)
- BAX (BCL2 associated X, apoptosis regulator)
- BCKDHB (branched chain keto acid dehydrogenase E1 subunit beta)
- BDH1 (3-hydroxybutyrate dehydrogenase 1)
- C1QBP (complement C1q binding protein)
- C5 (complement C5)
- CAPN3 (calpain 3)
- CCZ1 (CCZ1 vacuolar protein trafficking and biogenesis associated)
- CD74 (CD74 molecule)
- CDC23 (cell division cycle 23)
- CDK4 (cyclin dependent kinase 4)
- CEACAM3 (CEA cell adhesion molecule 3)
- CENPN (centromere protein N)
- CHEK2 (checkpoint kinase 2)
- CIZ1 (CDKN1A interacting zinc finger protein 1)
- CLASP2 (cytoplasmic linker associated protein 2)
- CLEC16A (C-type lectin domain containing 16A)
- CLEC1B (C-type lectin domain family 1 member B)
- CLEC2B (C-type lectin domain family 2 member B)
- CLTA (clathrin light chain A)
- CNOT4 (CCR4-NOT transcription complex subunit 4)
- COBLL1 (cordon-bleu WH2 repeat protein like 1)
- COPB2 (coat protein complex I subunit beta 2)
- CPA2 (carboxypeptidase A2)
- CREB1 (cAMP responsive element binding protein 1)
- CTNNA1 (catenin alpha 1)
- CUL3 (cullin 3)
- CYP2A6 (cytochrome P450 family 2 subfamily A member 6)
- DAPK1 (death associated protein kinase 1)
- DBR1 (debranching RNA lariats 1)
- DEFB1 (defensin beta 1)
- DRP2 (dystrophin related protein 2)
- DYRK1B (dual specificity tyrosine phosphorylation regulated kinase 1B)
- EBF2 (EBF transcription factor 2)
- ELP4 (elongator acetyltransferase complex subunit 4)
- ERLIN1 (ER lipid raft associated 1)
- FAM182B (family with sequence similarity 182 member B)
- FASTKD1 (FASTK mitochondrial RNA regulator 1)
- FILIP1L (filamin A interacting protein 1 like)
- FRS2 (fibroblast growth factor receptor substrate 2)
- FZD9 (frizzled class receptor 9)
- G3BP2 (G3BP stress granule assembly factor 2)
- GABBR2 (gamma-aminobutyric acid type B receptor subunit 2)
- GFI1B (growth factor independent 1B transcriptional repressor)
- GFRA4 (GDNF family receptor alpha 4)
- GGPS1 (geranylgeranyl diphosphate synthase 1)
- GPR85 (G protein-coupled receptor 85)
- GPX1 (glutathione peroxidase 1)
- GRID2 (glutamate ionotropic receptor delta type subunit 2)
- H2BC8 (H2B clustered histone 8)
- HHLA1 (HHLA1 neighbor of OC90)
- HLF (HLF transcription factor, PAR bZIP family member)
- HLTF (helicase like transcription factor)
- HMG20B (high mobility group 20B)
- HSPA1L (heat shock protein family A (Hsp70) member 1 like)
- IDUA (alpha-L-iduronidase)
- IFNGR1 (interferon gamma receptor 1)
- IKBKB (inhibitor of nuclear factor kappa B kinase subunit beta)
- IKBKE (inhibitor of nuclear factor kappa B kinase subunit epsilon)
- IL17RC (interleukin 17 receptor C)
- INF2 (inverted formin 2)
- ING1 (inhibitor of growth family member 1)
- JMJD7 (jumonji domain containing 7)
- KLHL9 (kelch like family member 9)
- KLK8 (kallikrein related peptidase 8)
- KRT31 (keratin 31)
- LAMB4 (laminin subunit beta 4)
- NEU2 (neuraminidase 2)
- NOTCH1 (notch receptor 1)
- NR2E3 (nuclear receptor subfamily 2 group E member 3)
- NRG1 (neuregulin 1)
- OXSM (3-oxoacyl-ACP synthase, mitochondrial)
- PGRMC1 (progesterone receptor membrane component 1)
- POP4 (POP4 ribonuclease P/MRP subunit)
- PRNP (prion protein (Kanno blood group))
- PROM1 (prominin 1)
- PRUNE1 (prune exopolyphosphatase 1)
- PTPRC (protein tyrosine phosphatase receptor type C)
- RNF19A (ring finger protein 19A, RBR E3 ubiquitin protein ligase)
- SBSPON (somatomedin B and thrombospondin type 1 domain containing)
- SKIC2 (SKI2 subunit of superkiller complex)
- SUGCT (succinyl-CoA:glutarate-CoA transferase)
- TALDO1 (transaldolase 1)
- TANC2 (tetratricopeptide repeat, ankyrin repeat and coiled-coil containing 2)
- TASOR (transcription activation suppressor)
- TRIM2 (tripartite motif containing 2)
- VCAN (versican)
- WASHC3 (WASH complex subunit 3)
- XK (X-linked Kx blood group antigen, Kell and VPS13A binding protein)
- YWHAH-AS1 (YWHAH antisense RNA 1)
